Organism: Homo sapiens
Source: Enrichr library SysMyo Muscle Gene Sets
Set type: genes differentially expressed in disease samples or models against controls
Resource: http://sys-myo.rhcloud.com/

Down-regulated or lower (107):
- MGST2 (microsomal glutathione S-transferase 2)
- PAIP2B (poly(A) binding protein interacting protein 2B)
- AGPAT5 (1-acylglycerol-3-phosphate O-acyltransferase 5)
- VCP (valosin containing protein)
- ACY1 (aminoacylase 1)
- MRPL51 (mitochondrial ribosomal protein L51)
- FUS (FUS DNA/RNA binding protein)
- USE1 (unconventional SNARE in the ER 1)
- SYNJ1 (synaptojanin 1)
- LURAP1L (leucine rich adaptor protein 1 like)
- SLC1A1 (solute carrier family 1 member 1)
- ACADM (acyl-CoA dehydrogenase medium chain)
- FMNL2 (formin like 2)
- AQP4 (aquaporin 4)
- ACSL1 (acyl-CoA synthetase long chain family member 1)
- KRT8P3 (keratin 8 pseudogene 3)
- REPIN1 (replication initiator 1)
- TST (thiosulfate sulfurtransferase)
- COPS2 (COP9 signalosome subunit 2)
- UBE2H (ubiquitin conjugating enzyme E2 H)
- CA4 (carbonic anhydrase 4)
- SLC25A12 (solute carrier family 25 member 12)
- LINC00574 (long independently transcribed non-coding RNA 574)
- NDUFS1 (NADH:ubiquinone oxidoreductase core subunit S1)
- NDUFB6 (NADH:ubiquinone oxidoreductase subunit B6)
- EIF3F (eukaryotic translation initiation factor 3 subunit F)
- SLC35F5 (solute carrier family 35 member F5)
- PLPP6 (phospholipid phosphatase 6)
- FCN3 (ficolin 3)
- HMOX1 (heme oxygenase 1)
- PDHB (pyruvate dehydrogenase E1 subunit beta)
- DOK2 (docking protein 2)
- SULT2A1 (sulfotransferase family 2A member 1)
- GABARAP (GABA type A receptor-associated protein)
- SBF2 (SET binding factor 2)
- PHF10 (PHD finger protein 10)
- OSTM1 (osteoclastogenesis associated transmembrane protein 1)
- FAH (fumarylacetoacetate hydrolase)
- GYS1ARHGEF6
- CACTIN (cactin, spliceosome C complex subunit)
- NDUFB3 (NADH:ubiquinone oxidoreductase subunit B3)
- TRIM34 (tripartite motif containing 34)
- EGFEM1P (EGF like and EMI domain containing 1, pseudogene)
- PKN2 (protein kinase N2)
- NEB (nebulin)
- RYR3 (ryanodine receptor 3)
- TRIM6-TRIM34 (TRIM6-TRIM34 readthrough)
- CFAP263 (cilia and flagella associated protein 263)
- DIS3L2 (DIS3 like 3'-5' exoribonuclease 2)
- COMMD10 (COMM domain containing 10)
- ABHD10 (abhydrolase domain containing 10, depalmitoylase)
- AK1 (adenylate kinase 1)
- ZNF785 (zinc finger protein 785)
- UGP2 (UDP-glucose pyrophosphorylase 2)
- NDUFV1 (NADH:ubiquinone oxidoreductase core subunit V1)
- KRT8 (keratin 8)
- FH (fumarate hydratase)
- NDUFB5 (NADH:ubiquinone oxidoreductase subunit B5)
- RPSA (ribosomal protein SA)
- SNX1 (sorting nexin 1)
- HNRNPK (heterogeneous nuclear ribonucleoprotein K)
- VAT1L (vesicle amine transport 1 like)
- RAD54B (RAD54 homolog B)
- FIG4 (FIG4 phosphoinositide 5-phosphatase)
- PCCB (propionyl-CoA carboxylase subunit beta)
- ITIH4 (inter-alpha-trypsin inhibitor heavy chain 4)
- MICAL3 (microtubule associated monooxygenase, calponin and LIM domain containing 3)
- GGPS1 (geranylgeranyl diphosphate synthase 1)
- ACHE (acetylcholinesterase (Yt blood group))
- CRLS1 (cardiolipin synthase 1)
- STX16 (syntaxin 16)
- DECR1 (2,4-dienoyl-CoA reductase 1)
- CASQ2 (calsequestrin 2)
- SPCS2 (signal peptidase complex subunit 2)
- TUB (TUB bipartite transcription factor)
- BLTP3A (bridge-like lipid transfer protein family member 3A)
- KPNB1 (karyopherin subunit beta 1)
- BTBD9 (BTB domain containing 9)
- HIGD1A (HIG1 hypoxia inducible domain family member 1A)
- PTP4A3 (protein tyrosine phosphatase 4A3)
- CISD1 (CDGSH iron sulfur domain 1)
- USP34 (ubiquitin specific peptidase 34)
- PHF24 (PHD finger protein 24)
- GLRX5 (glutaredoxin 5)
- ZFRSDHB
- GOT1 (glutamic-oxaloacetic transaminase 1)
- P2RY1 (purinergic receptor P2Y1)
- EIF1AX (eukaryotic translation initiation factor 1A X-linked)
- CLCN1 (chloride voltage-gated channel 1)
- GALT (galactose-1-phosphate uridylyltransferase)
- TTC31 (tetratricopeptide repeat domain 31)
- MAP2K3 (mitogen-activated protein kinase kinase 3)
- CLCN3 (Cl-/H+ antiporter 3)
- GABBR2 (gamma-aminobutyric acid type B receptor subunit 2)
- TBC1D14 (TBC1 domain family member 14)
- CYP2W1 (cytochrome P450 family 2 subfamily W member 1)
- SPICE1 (spindle and centriole associated protein 1)
- ANKS1B (ankyrin repeat and sterile alpha motif domain containing 1B)
- TMSB4X (thymosin beta 4 X-linked)
- ZMYND8 (zinc finger MYND-type containing 8)
- CNGB1 (cyclic nucleotide gated channel subunit beta 1)
- COQ8A (coenzyme Q8A)
- VTN (vitronectin)
- RPRM (reprimo, TP53 dependent G2 arrest mediator homolog)
- MEIS1 (Meis homeobox 1)
- GAS1 (growth arrest specific 1)
- NDN (necdin, MAGE family member)

Gene set: MGS4 Human vastus lateralis insulin sensitive after high fat diet v before high fat diet PMID 15983191
Study: PMID:15983191
